Organism: Homo sapiens
Source: Harmonizome dataset GEO Signatures of Differentially Expressed Genes for Viral Infections
Set type: virus perturbation
Association: gene-virus associations by differential expression of gene following viral infection
Measurement: gene expression by microarray

Increased expression (300):
RFFL, HES4, HS3ST1, DPH2, NCS1, DENND5A, HDAC7, COL17A1, INF2, DENND3, CDR2L, LRRC59, MAFG, DUSP4, YIF1A, NF2, TRAF3IP2, ZC3H12A, GSTT2, SEC13, COL12A1, VANGL1, TMC6, MPZL1, CHST11,
LRRC8A, BDKRB1, SYT17, RAB11FIP1, CHMP1A, C11orf24, HEG1, AMT, FOS, SLC37A1, NSD1, CEP89, LOC202025, KYNU, DDAH1, TRMT1, FERMT1, NUDT4, SPRY2, CSNK1G2, MYOF, CCNL2, LOC390705, NFKBIA, LSM12,
SGPP2, ZNF608, PCGF3, CHPF2, CHFR, PYCR2, NDUFAF8, PUS1, THBS4, FJX1, ADAM8, CLDN15, SLC16A3, MPP3, MDM2, P3H1, HOMER3, SEPTIN9, THNSL2, TLE1, SIRPA, CELF1, MPRIP, HCG4, ILK,
SLC34A2, MYO9B, KDELR2, ATP8B2, PRAG1, PRKCI, TRNP1, HLA-E, BAIAP2L1, USP6NL, E2F4, UBE2V1, NFKBIZ, WDR1, PEX6, ME3, MIR29B2CHG, RHBDF2, TCP10L, FAM220A, SNTB1, NTN1, ARGLU1, MAP3K5, MICALL2,
PIP4K2A, NRCAM, ROGDI, TBC1D9, PI4K2A, HERC2P2, FADS2, C4B, PPP1R15A, PLOD3, TNFAIP2, STX16, ITIH4, NKIRAS2, ACTB, MDK, DIAPH1, LPGAT1, ITPRIP, HOXB2, RAB34, POLG, UBE2H, CDC34, PIK3CD,
NEDD4L, SRA1, EIF5, DUSP1, MGAT5, ZNF618, REST, PHPT1, DDX55, MICAL2, KIAA0232, MAPK1IP1L, BHLHE40, TNFAIP6, RNF166, JUNB, IER2, LAMB3, PYCR3, CCNL1, ADRB2, FBXO27, SLC44A4, FAM8A1, TBC1D16,
LARP6, CXCL2, KIAA1191, RRS1, YWHAG, PIEZO1, ZNF692, JUN, YJU2B, CUEDC1, WIPI1, RRAGA, PDZD8, ABCA2, BAIAP2, FAM182A, EHD2, TIMP4, P4HB, PHLDA2, NDST1, MAGED1, CRY2, MAPKBP1, EPS8L2,
PTPN14, PHC2, NRBP2, NSUN5P2, AKIRIN2, PLEKHG2, LOC100507022, HLA-DOA, ERVH-4, FLII, JAML, GCFC2, LITAF, COL4A1, VEGFC, MED10, FOXP1, POLR1G, CTPS1, INA, CHD7, PKP2, OPTN, BMP2K, RBPMS,
TSPYL5, LSS, OCRL, SLC75A1, KDM4A, SYNGR2, UBE2Z, SCAMP5, DUSP7, CEBPB, TOP3B, SMAD3, TJP1, SMAP2, TAP1, RASSF4, UCKL1, AEN, ZBTB17, EVC, ENTPD6, CC2D1B, PTPN21, TNFSF13, TSKU,
LAMC1, TUBGCP2, CPT1B, DNM2, PTPRN2, CD55, USP35, CDH3, RTL8C, MUS81, ATP13A1, TANC2, UBE2Q1, LOC100287015, ZBTB7A, PMPCA, TOR1B, FOXA2, PML, CDC42EP2, ABHD2, STRAP, MAGIX, ENGASE, RAB6A,
NACC2, SUN1, EIF4G3, TMEM185A, PTDSS2, B3GNT7, MANF, CHST15, MAPKAPK2, NR0B1, OXSR1, SLC25A25, TLNRD1, ARID3B, KDM5B, ZNF251, SUMF2, EGLN3, TMEM61, ADM, DBN1, SLC2A1, APOBEC3D, CAPN2, CTBP2,
NOCT, MYO5B, C3, ZNF839, URB2, ORAI3, ATP11A, KCNK15, RGS12, GOLGA2, MARVELD2, CIT, POMT2, GPNMB, TMEM178B, ASXL1, SPRED1, AGPAT3, TLR6, PYGL, NSUN5, RUSC2, ST7-AS1, ECE1, B4GALT7

Decreased expression (300):
MTHFD2 ANKRD46 FANCL LSM5 CEP350 NUP133 CISD1 ELP4 TMEM106B KBTBD7 PTER VPS8 WDR48 CNOT7 ADH5 ANAPC10 AQR SNUPN ZNF12 RPS29 PIGB EXOC4 NSA2 SNX25 OXSM
RNF2 ZBTB33 RPL10A BCL2L14 ITM2C ACYP2 PDCD2 ENY2 TDP2 BET1 HTATIP2 DLEU1 SUMO2 C3orf38 LOC728613 PNPLA4 HPN AP1G1 RPS27 ATP5F1C FAM120B KCMF1 ERO1B MAP2K6 ZNF277
PPIE EMC4 ZDHHC4 PHIP SMCHD1 ST13 NDUFS1 TGDS SLC46A3 FAN1 GPBP1 PCGF6 PDCD10 CDKN2AIP SAMM50 EAPP MFAP1 MRPL58 TAF1D NDUFB6 CIAO2A GCOM1 CCDC25 RPA2 MRPS14
TMX2 RMND5A NCBP1 PIGP TMEM14A SPIN1 KCTD3 GPAM TMEM168 TMEM126A TC2N SUPT4H1 GSTO2 RPL35A POLR2J3 SERF2 RPF1 LOC283788 NDUFA5 TMEM230 KLHL24 KCNK1 ZNF30 XPO1 BTN3A3
TOM1L1 ASB9 NT5DC1 DEK C1QTNF4 PTEN MRPL40 EIF3K CUL4A NIPBL IQGAP1 ACADM DNAJC19 ADSS2 SNX6 RRAGD ZNF564 MATR3 HBP1 TRIQK TCF12 PGRMC1 CTR9 EMC2 GXYLT1
EYA4 SUPT16H IER3IP1 RAB11FIP2 ATG4C MTRNR2L6 TSLIG2 AFTPH DMAC2L ZNF654 GABPB1-AS1 LSM3 DBT HSCB GTF2A2 MUCL1 IGBP1 TDRD3 NFE2L3 DLD SNRPB2 DERA MOB4 PEX11B CEP192
C1orf53 ALG10 CCDC59 GOLPH3L PPP2R5C RABEP1 ATP5MC3 ZC3H11A APCDD1 ERCC6L2 TMEM126B MPLKIP NMRK1 ZFP1 INIP FDX1 SPPL2A PHYH ARL1 MMUT MRPL30 NSL1 MRPL11 GTF2H3 PRR15L
TM9SF2 PTPN2 PRIM1 SLC66A3 SERINC1 HSD3B7 ZNF222 TFDP2 SUCO TCEAL1 PIGC HAUS4 RBPJ HSD17B11 SPOPL RAB9BP1 TTC9C RAP1A PPCS THAP12 SERP1 WAC MAP3K2 ARL16 ZNF547
FPGT PIGV UBR1 LIAS PEX11A POLE3 NUDT7 SDHD VPS29 NDUFB1 PDCD6IP RPL9 SRSF10 MIS18BP1 TBK1 MPC2 KLHL2 SNX4 NOA1 LOC643454 TPRKB NDUFB5 SCO1 GLOD4 ARL14EP
NDUFB8 PABIR1 CRBN YIPF6 ZFR PDCL BKGD SMG1 SLPI UBXN8 NEBL IST1 H2AC6 ARPP19 ZDHHC6 RPS11 CHTF8 NXT2 DUSP12 RNF5 RAB2B TMEM220 PAFAH1B2 MKRN2 NIPSNAP3A
IMPACT LANCL1 ANG HLTF GULP1 CYB5A PCNP DAP3 BTN3A2 MRPS28 PTRHD1 ANP32A CPSF3 ATXN3 MRPL20 FGGY RPL21 RPS20P27 CDC123 GFM1 CREBL2 FNTA SLC35E3 DBI IVNS1ABP
BOLA1 RABL3 CD164 ESD ATP8B1 C1D ERH WDSUB1 TRAF6 LOC730098 RPL10L UTP14A TEKT5 ACP1 COX16 XXYLT1 EIF3E FASTKD1 DPM3 RPL37A LIMA1 PLIN2 RB1CC1 SCRN3 PDE6D

Gene list: SARS-BatSRBD_36Hour_23935999_GSE47960
Study: GSE47960
Link: http://www.ncbi.nlm.nih.gov/geo/query/acc.cgi?acc=GSE47960
